Set: LJP005 HS578T 24H-buparlisib-1.11
Species: Homo sapiens
Database: Enrichr library LINCS L1000 Chem Pert
Set type: genes differentially expressed after treatment with a drug or compound
Resource: https://clue.io/

Up-regulated or higher (51):
LOC100170939 GSN DUSP6 SPOCK1 PLCB1 DUSP22 ABCA8 TICAM1 PDGFRA BAG2 HEPH MDFIC CHI3L1 FOXO4 PLBD1 APOD PROM1 MFAP5 XIST MAN1A1 ISG20 IRS1 EFEMP1 TRPS1 CCN2
TXNIP PILRB F2RL1 BCL11A COL4A5 ADA CD36 MICAL2 H2BC12 PAN2 S100A9 SOX4 GAGE3 RAPGEF5 S100A12 SYNE3 PSD3 CD44 ZFP36L2 TFPI RPS6KA2 NTS SPRR1B LTBP2 CFD
DMTF1

Down-regulated or lower (40):
ADGRG2, AKR1B10, ALDH3A1, CDK1, CKS2, CYP1B1, DDIT4, DDX3Y, DTL, ENO1, FEN1, GINS2, GPI, H1-0, HILPDA, ID1, IGHM, IGLJ3, KRT19, MCM2, MCM4, MLLT11, MRPL12, NET1, NUSAP1,
PCLAF, PCNA, PGK1, PLOD2, PSPH, RFC2, RPS4Y1, RRM2, SLC16A3, SUV39H1, TDO2, TYMS, UBE2C, UGDH, ZWINT
